Set: A1BG
Species: Homo sapiens
Database: Harmonizome dataset LINCS L1000 CMAP CRISPR Knockout Consensus Signatures
Description: alpha-1-B glycoprotein. The protein encoded by this gene is a plasma glycoprotein of unknown function. The protein shows sequence similarity to the variable regions of some immunoglobulin supergene family member proteins. [provided by RefSeq, Jul 2008] (NCBI Entrez Gene Database, 1)
Link: https://ncbi.nlm.nih.gov/gene/1
Set type: gene perturbation
Association: gene-gene associations by differential expression of gene A following perturbation of gene B
Measurement: gene expression by L1000 assay

Increased expression (249):
MAP7, CNPY3, PERP, MICAL2, CXCL9, ERBB3, GALNT3, CD55, PON3, TACSTD2, H2AZ2, CXCL13, SLC1A1, TPSAB1, INHBA, TRAPPC3, PDGFC, VAMP8, PPP3CA, CD9, RBM47, SC5D, NXN, SLPI, SPINT2,
JCHAIN, PLAAT3, GNMT, HOMER2, KRT8, CDA, SPTSSA, CCR2, AMIGO2, LSM5, SLC31A2, YME1L1, TPD52L1, ANXA3, KRT7, FN1, NVL, CNIH4, CST1, CXCL10, SLC38A1, PSMF1, ADO, ZBED2, FOLR1,
COL9A2, HSPA6, IPO13, ANOS1, HTATIP2, PLK2, NUAK1, PCP4, RAD23B, YBX3, ODC1, TNFRSF12A, DEGS1, S100A10, SFN, CD8A, SLC38A2, FIS1, H2BC12, SERPINI1, SKIC2, DSTN, CRISPLD2, GPRC5A, S100A12,
MEA1, NAGK, APOC1, RXRA, ASNS, SHROOM2, KLK11, THBS2, RAP1GAP2, MALL, S100A11, CST4, QPCT, LSR, KLK2, H2BC5, CKS2, CD1E, DSP, RNF128, CCNE2, GRWD1, ADI1, FBXO28, GNG10,
CADM1, SFTPB, MZB1, MAGEB2, TES, C4BPA, ULK1, RHOD, LTF, EPHA2, ALDH2, PTK2B, PTPN3, CDKN1A, HMOX1, GPC1, CAPG, IL18, ADGRG6, ALOX5, AP1M2, PRKCI, SMPDL3A, SLC14A1, SLC33A1,
SH3YL1, DKFZP586I1420, RNH1, CTSH, CD4, PRKCZ, MYO10, CXADR, LGALS2, LDOC1, KCTD5, PAN2, SORL1, DMTF1, LRRC15, COL11A1, IDO1, LIMCH1, CXCL11, ST18, SLC2A1, PLEK2, S100A4, MET, TARP,
CD46, SHTN1, TWF1, P2RX1, MSMB, PDE10A, SLC25A6, CEACAM6, DHDDS, HLA-DQB2, CTBP2, PPP1R3C, TGM2, CALML3, DNAJC12, PPP1R14B, ZDHHC11, PHKA1, EPCAM, SKAP2, KRT19, AMDHD2, OTULINL, MAP3K5, PTP4A1,
STAM, GPX3, COX17, MTARC1, GRB14, CNPY2, KLK3, NKG7, SFTPD, NUPR1, MIOS, TAP1, TENT5A, KRT18, CST2, MSLN, HSPB8, SLC30A1, ASAH1, PHLDA2, LCN2, TNKS2, PSMA6, CTSV, ASGR2,
OSBPL8, COCH, CHKA, ARG1, NCF2, ACAN, OAZ3, HSPA1A, CD7, STXBP2, OSBPL3, HOPX, DVL1, ADIPOR1, MXD4, GANAB, GUCY1A1, SPOCK1, LPAR2, TPM1, AHR, RBPJ, FUCA1, FAAH, EIF2AK2,
ESRP1, FGL2, TDO2, PLEC, DXO, DYSF, SFTPA2, IFI27, KRT17, C4BPB, FHL2, TESC, AOPEP, ZNRD2, KRT10, REPS2, STK26, PLBD1, GCHFR, PHACTR2, HLA-DMB, ZBED5, HBD, PTGDS

Decreased expression (249):
SFRP1, GABRP, PLAT, TUBB2A, PITX3, NES, LYN, AKAP12, OPHN1, CRABP2, PFKFB3, KCNJ2, FAM171A1, GATM, RTN2, TPBG, CXCL8, LHFPL6, TWIST1, TFPI, SHOX2, MSX1, CFI, MT1E, FCGBP,
MGLL, PRKAR2B, ALDH1A2, SRPX2, SELENOP, NTRK2, PEG3, CXCL12, FMO2, MECOM, TUBB2B, TFF3, TOX, ACTG2, ROBO1, PTPRN2, LYVE1, CXCL1, ALDH1A1, ADH1B, TGFBR3, NRN1, EMP1, PTCH1, CDH2,
SORBS1, PDE4B, SRPX, MMD, FHL1, CRABP1, IGFBP2, SRC, BEX1, STOM, LCP1, DDR2, ARID4A, GYPC, F3, GAS1, AK4, TMT1A, CASP2, DLK1, ANPEP, AKR1B10, CAV1, TACC1, IL17RB,
AOC1, SPRY2, PDGFD, SSBP2, OLFM1, EREG, THBS4, FABP4, LAMA4, MDK, ADORA2B, EEF1A2, ELOVL2, RPS4Y1, PRSS12, ZNF423, TRIB2, PLPP3, DHRS3, CXCL6, ANK2, ADIPOQ, PLPBP, DMD, SCD5,
MAP3K8, SLC16A1, EIF5A, PCOLCE, CNTN1, A2M, DOK5, MME, IDH2, FBN2, MFAP5, COLEC12, LRIG1, RELN, FABP5, LRRC17, MSANTD2, MEIS2, KRT15, KHDRBS3, SEMA3A, OXTR, ALDH1A3, ATP1A2, CNR1,
PDGFRA, C14orf132, CXCL3, ADH1C, TCEAL9, ADCY3, PRKD3, PDZD2, TNC, FLI1, MAB21L2, PLTP, CLDN10, OGN, GMDS, BAMBI, ADGRL2, NR2F2, VWF, PLIN1, SLC4A4, COL21A1, LTBP1, FGFR1, CXCL2,
GRB7, SYNM, RARRES1, IFITM2, STMN2, WNT5A, MAFF, CNN3, CX3CL1, GPC3, EFEMP1, ABCA8, RGL1, HSPB1, EDNRB, S1PR1, SLC7A1, CDH3, DAXX, REG3A, NTS, SRGN, POGLUT2, RNASE1, MEOX2,
HEY1, COL1A2, MYBPC1, SNCAIP, MAB21L1, LDB2, RHOBTB1, RCAN1, EPB41L3, STAT3, FSTL1, ARHGEF6, CD248, ANXA1, FABP1, C7, COL3A1, ATP1A1, ZBTB38, BIN1, PLPPR4, SLC35G2, FGF9, BHLHE40, SPTBN1,
FADS3, ISYNA1, SPARC, DIRAS3, ZEB2, OLFM4, RGCC, SSPN, PTGER4, MDFIC, ADA, MARCKS, TRPS1, EFNB2, GBE1, MERTK, SPART, PCK1, AGTR1, VILL, ISL1, TCTN2, CYFIP1, CEACAM5, GRAMD2B,
LAPTM5, ACKR3, ZFHX4, SAMD4A, PCOLCE2, PI3, SLIT2, CD69, UCHL1, DDX11, FAT4, NR2F1, TEK, RASSF2, TYRP1, MEG3, STC2, BATF3, CHST7, MEN1, CPM, TMEM231, PFKL, MATN2
